Gene list: Mifepristone_HS-578T
Species: Homo sapiens
Database: Harmonizome dataset Tahoe Therapeutics Tahoe 100M Perturbation Atlas
Description: Mifepristone perturbation in HS-578T cell line (Tahoe Therapeutics)
Set type: drug perturbation
Association: gene-drug perturbation associations by differential expression of gene following drug perturbation
Measurement: gene expression by RNA-seq

Increased expression (100):
COL6A3 FN1 MYH9 ENO1 AHNAK ITGA2 HSP90AB1 LDHA ANGPTL4 GBE1 CALR UBR5 NAV2 TRIO STAT1 PRELID2 FTH1 ERRFI1 NPM1 FNDC3B NAV1 CNTN5 SPTBN1 APP VEGFA
ANXA1 EEF2 POTEF NFE2L1 BNIP3 HSP90AA1 HIPK2 MACF1 COL4A1 PDE10A HAUS6 ABCA1 MAP4K4 PARP14 ADAM12 ASPH MSN TNS1 TOP2A RPL3 ITGAV DST DYNC1H1 PPFIBP1 PPP1R15A
VCAN TMSB4X TNIP1 CENPF EIF4A1 ANXA2 LOXL2 DSPP BZW1 PCBP2 RERE HSP90B1 YBX1 EIF4G2 MYL6 LTBP1 ACSL3 KLF7 ATP13A3 ITPR3 TLN1 FAM13A CSDE1 FLNA NAMPT
CUL4B PICALM ANXA5 JARID2 YWHAZ RUNX1 STK10 ROBO1 PLEC IL6ST TPM3 HNRNPU MYOF CANX APLP2 ANKRD11 FLNB SFPQ MYO1B DOCK5 IGF2BP3 HSPA8 PABPC1 ATXN1 PLOD2

Decreased expression (100):
IGFBP3, GAPDH, COL1A1, VIM, NDRG1, EXT1, TMSB10, IER3, NKAIN3, HSPA5, COL1A2, TGFBI, TM4SF1, PALLD, FTL, RPL35A, CALD1, FBN1, TMEM158, GLIS3, ALCAM, SERPINE2, SEMA5A, CDH13, EGR1,
HLA-B, MRPS6, SLC5A3, MBNL1, ZC3HAV1, LOX, ZFAND3, SLC38A2, ADAMTS6, HYCC1, RPS6, HMGA2, RASA2, ZBTB20, GNB1, TPT1, FOXP1, WSB1, TAPBP, LOC112694756, ZCCHC7, RABGEF1, RPL28, CAVIN1, OSMR,
LIMS1, MTDH, PDE3A, TTC3, STC1, DCBLD2, PTGS2, CCND1, RAP1B, LMAN1, CLMP, AHI1, IL6, TRPS1, ANTXR2, SEC22A, CD44, GNAS, TRAM1, PAPPA, HM13, H1-0, SLC25A37, NREP, PFKFB4,
SLC24A3, S100A9, ABI3BP, F3, RPL34, SQLE, EBF1, RAB2A, RPL36, NFATC2, RPS8, ZFPM2, IGFBP7, PPARD, FKBP10, ADAMTS16, HLA-A, S100A6, RIGI, NALF1, AGO3, DPYSL3, CHCHD2, TMEM263, UGDH
